# Splenic Type-Ot-I Nik Cd4Cre-Ot-I GSE155576 1

Organism: Mus musculus
Source: Enrichr library RNAseq Automatic GEO Signatures Mouse
Set type: genes differentially expressed between conditions of a GEO RNA-seq study

Up-regulated or higher (250):
4930523C07Rik 4930583I09Rik 9930111J21Rik1 9930111J21Rik2 Abca1 Abtb3 AC182748.3 Adgra3 Adgre5 Adnp Agfg1 Ahcyl2 Als2cl Ankrd44 Ano6 Anxa5 Apobec1 Arfgef1 Art2a Asap1 Atp6v0d2 Baz2b BC094916 Bmp7 Bod1l
Cacng4 Calhm6 Casd1 Casp3 Cc2d1a Ccdc157 Cd247 Cd83 Cdc42se2 Cdon Ceacam15 Celf2 Celf5 Cep192 Chd3 Clec2i Cntrl Colq Cpeb4 Ctss Cxcl10 Dapk1 Dapl1 Dclk1 Dennd1b
Dlg3 Dnah8 Dock1 Dock11 Dpp4 Dscam Ehd3 Emb Epb41l2 Erg Esr1 F13a1 Faah Fas Foxq1 Fuca1 Fyb1 Gcc2 Glcci1 Glis2 GM11518 Gm12185 Gm12854 Gm14018 Gm15542
Gm1972 GM21897 Gm26920 Gm42857 Gm5518 Gm5970 Gm7666 Gm8369 Gm9208 Gm9320 Gm9522 Gm9742 Gm9821 Gpnmb Gpr174 Gpr34 Gprc5b Gvin3 Gvin4 H2-Oa H3c1 Heca Herc3 Herc4 Hipk4
Hsdl2 Hunk Ifi203 Ifi209 Ifi27l2a Ifih1 Ifit1 Ifit2 Ift80 Igf2bp3 Igsf23 Iigp1 Ikzf2 Il11ra1 Il18 Inf2 Inpp4a Inpp4b Ipcef1 Irak4 Irf6 Itm2a Jam3 Jmjd1c Kbtbd11
Kcnab1 Elk3 Kcnmb4 Kdm4d Kif1b Kit Lbr Lipa Loxl2 Lpxn Lta4h Ltb Ly6c2 Ly6e Lztfl1 Man2a2 Mast4 Mbnl1 Mefv Milr1 Mndal Ms4a4b Ms4a4c Ms4a6b Myb
Nmi Myo1h Nbeal1 Nek7 Nfkbie Nipbl Nmral1 Nrn1 Nsmaf Nt5dc1 Oas1a Oas1c Id3 Parp14 Pde3b Pde8a Pecam1 Phip Pitpnm1 Plagl1 Plekhg2 Plxnc1 Poc1b Ppp1r16a Prss50
Ptms Ptprc Qser1 Ralgps2 Rapgef2 Rarg Rasa1 Rbl1 Rims3 Rnf103 Rnf39 Rnf43 Rpl21-ps15 Rrad Sack1g Saxo6 Sesn3 Setx Sh3pxd2a Shank3 Shf Shisa5 Sigirr Slamf6 Slc28a2
Smc4 Snx33 Socs5 Spata6 Sptbn1 Srgap2 Srpk2 St6galnac3 St8sia1 Stap1 Stat4 Rp2 Tank Tasp1 Tbc1d30 Tbc1d8b Tcf7 Tcirg1 Tgtp1 Tlr13 Tlr7 Tmem120b Tmem151b Tmie Tmtc4
Tnfrsf25 Tnik Tor3a Trat1 Trbc1 Trbv13-2 Trf Trim59 Tspan32 Ttc3 Txndc16 Ugcg Usp18 Vav2 Vav3 Wdr19 Whrn Zc3h12d Zfp141 Zfp157 Zfp286 Zfp442 Zfp467 Zfp781a Zfp882

Down-regulated or lower (250):
Ltbp3, Txn1, Gm28693, Zfp296, Rln3, Golm1, Slc66a2, Gm14117, Efnb1, Prmt7, Ggt1, Dennd5a, Macrod1, Cish, Ghitm, Ruvbl2, Got1, Garin3, Pla2g6, Tmem109, Gm29609, Slc16a6, Nras, Extl1, Slc7a5,
Zfp609, Rpl27-ps3, Crmp1, Kifc3, Pcyt1a, Surf2, Rgs16, Pomgnt2, Trbc2, Il2ra, Trp53rka, Trav15-2-dv6-2, Gm14388, Polr3d, Usp43, Clic4, Nek6, Arhgef26, Fpgs, Sv2b, Pros1, Shmt2, Mgst3, Tuba1c, Gpx4,
Pim1, Gars1, Sytl3, Gm9845, Fli1, Batf3, Mafk, Abtb2, Snhg16, Trav6-3, Mafg, Dtx1, Tspan4, Fbl-ps2, Zfp777, Armc6, Chac1, Psmb3, Gm16470, Per2, Trim35, Rrp12, Dgat2, Rcor2, Hax1,
Vat1, Septin9, Yif1a, Slc3a2, Pomc, Gm4691, F2r, Fxyd2, Stat5a, Nupr1, Kcnq5, Rpl10a, Gadd45a, Eif1ad, Rplp1, Mtrr, Dop1b, Plaat3, Mif, H2aj, Fgf11, Krtcap2, Rheb, Nkx1-1, Sesn2,
Gstt2, Dnajb9, Ighj2, Trac, Ppan, Rnf144a, Idi2l, Srp14, Ephb4, Uba52rt, Amd-ps3, Mme, Parvg, Trmt61a, Gm19194, Xcl1, HIST1H2AP, Cars1, Wdr83os, Yars1, Nfix, Mthfd2, Foxred2, Stx1a, Igfbp4,
Chmp2b, Stra6, Gm8399, Ptrh1, Mib2, Ptp4a3, Zfp781b, Slc1a4, Klra9, Rpl36a, Gsto1, Ccl4, Xpot, Sepsecs, Csrnp1, Surf6, Smpdl3b, Gale, Trnp1, Nme4, Trav14d-1, Dstn, Dlgap3, Cndp2, Cxcr6,
Ccl3, Tbc1d22b, Abhd15, Sytl1, Il24, Pou4f1, Eif4ebp1, Nob1, Gm5148, Map2k3, Gm20716, Grm6, Thrsp, Myl10, Pfdn6, Phgdh, Hspa1a, Fam20a, Polr3b, Klhl4, F2rl2, Kctd17, Xbp1, Spart, Rpl28,
Trib3, Rps12, Gm5977, Nfe2l1, Slc6a9, Herpud1, Ncs1, Scpep1, Flt3l, Sec24d, Wfs1, Slc7a1, Ccn4, Fam32a, Sema4f, Gadd45gip1, Gm12091, Bend7, Plp2, Cfhr2, Gm43720, Gm12715, Kcnc3, Atf3, Nfic,
Rpl19-ps1, Ch25h, Cabin1, Ccl9, Zpr1, Map3k19, Slc39a14, Cipc, Ggt7, Akt1s1, Gipr, Chchd1, Rsad1, Gm12070, Nfkb1, Myc, Slc13a3, Atf4, Nckap1, Trbv12-1, Rpl35, Trav14n-1, Eif3c, Hspa9, Pisd,
Pck2, Lhfpl2, Elmo1, Ndfip2, Gstt1, AI854703, Snx10, Zeb2, Lratd2, Gm20521, Arfrp1, Rpl27, Uqcrq, Gpt2, Ifrd2, Fitm2, Bltp3a, Eef2k, Cldn12, Zfp593, Gpr153, Ipo4, Serpine2, Iars1, Hpcal1

Study: GSE155576
